Gene set: Candidate list genes, PMC6868134 (Table1)
Species: Homo sapiens
Database: Enrichr library Table Mining of CRISPR Studies
Study: PMC6868134
Set type: hits from tables of published CRISPR screens

Genes (18):
ARTN, ATM, CCDC18, CDKN2B, FBXO42, FBXW7, FILIP1, IZUMO2, KANSL2, LRRC8C, MAN2B1, MAT2B, NFKBIL1, OBSL1, SEMA4D, SLC9A3, SLMAP, ZBTB14
